BB-36-JL06_10uM
Homo sapiens, Harmonizome dataset NIBR DRUG-seq U2OS MoA Box Gene Expression Profiles

Dose=10uM, N-[5-(6-Chloro-1-methyl-1H-indol-2-yl)-pyridin-3-ylmethyl]-ethanesulfonamide, Cytochrome P450 11B2 (Aldosterone Synthase) Inhibitors targeting CYP11B2 (Novartis, 58215567)

Link: https://pubchem.ncbi.nlm.nih.gov/compound/58215567
Set type: drug perturbation
Association: gene-drug perturbation associations by differential expression of gene following drug perturbation
Measurement: gene expression by RNA-seq

Increased expression (27):
- C12orf57 (chromosome 12 open reading frame 57)
- UBA52 (ubiquitin A-52 residue ribosomal protein fusion product 1)
- COX7C (cytochrome c oxidase subunit 7C)
- HDAC5 (histone deacetylase 5)
- RPL18A (ribosomal protein L18a)
- BLOC1S1 (biogenesis of lysosomal organelles complex 1 subunit 1)
- NOP53 (NOP53 ribosome biogenesis factor)
- ATP6V0B (ATPase H+ transporting V0 subunit b)
- SELENOM (selenoprotein M)
- MT2A (metallothionein 2A)
- MRPL41 (mitochondrial ribosomal protein L41)
- OAZ1 (ornithine decarboxylase antizyme 1)
- LGALS3BP (galectin 3 binding protein)
- TIMM17B (translocase of inner mitochondrial membrane 17B)
- GPX4 (glutathione peroxidase 4)
- SERF2 (small EDRK-rich factor 2)
- RPS28 (ribosomal protein S28)
- FKBP2 (FKBP prolyl isomerase 2)
- GSTP1 (glutathione S-transferase pi 1)
- CATSPERG (catsper channel auxiliary subunit gamma)
- PQBP1 (polyglutamine binding protein 1)
- TIMP1 (TIMP metallopeptidase inhibitor 1)
- KISS1 (KiSS-1 metastasis suppressor)
- WDR45 (WD repeat domain 45)
- C19orf33 (chromosome 19 open reading frame 33)
- RPL28 (ribosomal protein L28)
- DPM3 (dolichyl-phosphate mannosyltransferase subunit 3, regulatory)

Decreased expression (8):
- COTL1 (coactosin like F-actin binding protein 1)
- UAP1 (UDP-N-acetylglucosamine pyrophosphorylase 1)
- POMGNT2 (protein O-linked mannose N-acetylglucosaminyltransferase 2 (beta 1,4-))
- HNRNPA2B1 (heterogeneous nuclear ribonucleoprotein A2/B1)
- TOE1 (target of EGR1, exonuclease)
- DNAJC5 (DnaJ heat shock protein family (Hsp40) member C5)
- TPM1 (tropomyosin 1)
- SMYD2 (SET and MYND domain containing 2)
